# PKN2

Organism: Homo sapiens
Source: Harmonizome dataset LINCS L1000 CMAP CRISPR Knockout Consensus Signatures
Set type: gene perturbation
Association: gene-gene associations by differential expression of gene A following perturbation of gene B
Measurement: gene expression by L1000 assay

protein kinase N2.  (NCBI Entrez Gene Database, 5586)

Increased expression (250):
CHP1, SERPINF1, CES1, KRT15, XIC, LEF1, GLUL, SERPINA1, GABRP, WNT5A, SORD, XPO7, IL7R, GPM6B, SFRP4, STEAP1, NELL2, S100A8, SELENBP1, ADD3, C4BPA, IRS1, CRISPLD2, IFITM1, S100A9,
G0S2, IFI30, PIK3R1, MAFB, LTF, ABHD2, ESR1, PRF1, LGALS13, STEAP3, SRD5A1, CCL5, CH25H, SFRP1, AQP9, ISLR, SLC1A1, HERC6, CEACAM6, GZMB, PTCH1, GAS1, KRT13, SIRT3, GFPT2,
TXNIP, CD81, FRS2, ATP6V1B2, SCUBE2, CDH1, FBLN1, MOCOS, IGF1, PSAP, ROBO1, SERPING1, C1R, CYP4B1, AEBP1, OASL, HSD17B6, P2RX5, KRT5, FCN1, HSD11B1, OSR2, EHF, ETS2, NAMPT,
AGR2, NBPF10, PHLDA1, ACSL5, MYB, STK26, EMP2, SCAMP1, SERINC5, OPHN1, ADH1C, GPX2, RARRES2, ADH5, NSDHL, PSCA, NLGN4X, EYA2, CEACAM7, GZMA, NUCKS1, NR1D2, C1S, RHOBTB3, SCGB1A1,
ISG20, MFAP4, LUM, COL16A1, TARP, NKG7, CRK, CRABP2, PALLD, SERPINB4, MDM2, UFM1, CHRDL1, WEE1, LGALS3BP, TMPRSS2, CD79A, ABHD6, KLF5, SLPI, SLC25A37, PARP4, STIMATE, SAA4, MKNK2,
RASGRP1, PPM1H, CD8A, CXCR4, ALDH5A1, CALCA, FERMT1, EIF5A, DCN, RIOK3, DAZAP2, IFI16, FAXDC2, AZIN1, SPRR3, EXPH5, MXI1, HMGCS2, IFI27, ISL1, CFD, PLAT, PLAUR, ANXA2P2, SLC24A3,
IL2RG, ALDH1A3, SVIL, H1-0, ARHGEF6, SPRY2, CDC42SE1, SERPINA3, C4BPB, SRPX, SYNE3, IKZF1, RFC5, ADH1B, OLFM4, XAF1, SORL1, HSPA1A, LAMB3, RAD23B, F7, TMC5, STC1, HSPH1, SLC26A2,
TMEM158, MMP12, LAMA2, STUB1, IGFBP2, ZCCHC24, FCER1G, MCL1, CFI, TCN1, MOXD1, IFITM2, SIAH2, GATA2, BST2, ANXA6, TMPRSS4, PSAT1, HACD3, ETS1, CXCL12, SAMD9, PTN, DACT1, GZMH,
APOBEC3A, CTSK, CEP43, ST6GALNAC2, MAGEA12, POU4F1, SDC2, ARPC1B, FCGR3B, VWA8, MKRN1, CADPS2, TSC22D1, TSPAN13, FYB1, CHI3L1, CLEC7A, SAMHD1, ZC3H13, LCN2, ARIH1, CNN1, CD3D, ZWILCH, RAP2A,
KRT19, SUSD4, CCP110, BTG2, CNIH3, PID1, SERPINB1, SLC25A15, TTR, TNFRSF21, ZNF516, GTF2I, GBP2, CD14, TCTN2, RAP2C, TOMM20, XK, ENTPD3, IER3IP1, ITK, SMC1A, BTN3A3, CPB2, UCHL5

Decreased expression (250):
PCNA, RPS4Y1, PEG10, RNASE1, HOPX, KDM5D, EIF1AY, MEF2C, JAG1, DEGS1, AKR1C3, GJA1, TYMS, UCHL1, AMIGO2, RASSF2, GNAS, SLC3A1, CPB1, MAST4, CRIM1, SST, TLE4, SNRPB, IDH3B,
ISYNA1, KLK5, BTBD3, SCRG1, GRB7, AGTR1, LDOC1, PLOD2, FXYD2, EGLN3, PFDN4, SPINK2, KCNJ16, CCND2, NSFL1C, EDN1, GLS, ARHGAP29, MMRN1, NEDD9, PLAAT3, TSPAN12, FRMD4B, ZNF512B, CPE,
ESM1, RRBP1, TKTL1, LAPTM4B, CHGB, SNX5, MAT2A, PTP4A3, NOP56, CDH6, NMU, TUFT1, PDGFD, CDS2, DDX3Y, CDR2L, SNRPG, SYNPO, SPEN, VCAM1, PPP1R16B, NXT1, EMX2, ARMCX6, TM4SF1,
UCKL1, COL4A3, TMSB15A, BCAT2, ABCG1, MAF, SIRPA, CYFIP2, DKK1, SLC6A8, LAMA5, SLC16A4, PPP2R3A, PLAGL1, ADGRF5, SERPINI1, CRYAB, CYP17A1, TCF4, UROD, RGS5, ING2, H1-2, QKI, PPP1R14B,
STX3, ST18, TMEM230, P3H2, RAB38, ARPP19, TIMM8B, HHEX, PPFIA1, KIF16B, MYO1D, DAB2, KIF2C, IMPA2, CYBRD1, H2AX, PRAME, ADGRG6, INSM1, ATP11B, SLCO4C1, HLTF, LSM5, SNRPB2, IL6R,
RHOBTB1, PBLD, SULT1C2, IPO13, SDC4, NDUFB1, BMP7, SLCO3A1, PKD2, SLC17A3, BMP6, CD34, PRUNE2, GOLGA8H, CLEC2B, NDUFC1, ATP8A1, RBCK1, INHBB, LDB3, PTHLH, CDH13, MAP3K7CL, COXFA4L2, PMM2,
ACKR3, FST, SAR1B, FHL1, CALB1, CDC42EP1, RELB, PARVB, ENPEP, GAL3ST1, WSB1, KCNE4, KRT81, GINS1, MCM5, CELSR1, ZBED2, NQO2, PLA1A, COX7A1, UBR4, TLCD3A, KCNK3, NDUFB6, MYRF,
PDGFC, GPRC5B, HMGCS1, GABRB1, ANXA4, ANGPT2, MCAM, NUSAP1, ACAA2, HMG20B, ITGAV, OSTM1, DDRGK1, ENG, KIF3B, EFNB2, DLK1, GJA4, PTPRA, TFEC, ARNT2, KLK7, YTHDF1, CASP10, SNCA,
HSPB7, ZNF544, PCK1, MAGI2, FBN2, TSPAN15, RORA, NOX4, KAZN, GIMAP6, CYTL1, JUND, SPATA20, COX7A2, TMEM165, PLSCR4, NPR3, CSNK2A1, TH, FAM30A, ERBB4, USP9Y, SNRPD2, CARD10, ICAM2,
CDK2AP2, GALC, HTATIP2, DDX39A, CALML5, RWDD1, RASGRP3, ATP5F1E, RAB33A, USH1C, CTSV, DSG1, MFAP5, HOMER3, TYRP1, APOLD1, UGT2A3, ZNF395, NR1H4, GUCY1A1, ITPA, SLC4A4, MGAM, CASD1, ABHD4

Link: https://ncbi.nlm.nih.gov/gene/5586
